Set: CPC015 MCF7 6H-gw 7647-10.0
Species: Homo sapiens
Database: Enrichr library LINCS L1000 Chem Pert
Set type: genes differentially expressed after treatment with a drug or compound
Resource: https://clue.io/

Up-regulated or higher (25):
RAD50, RAB11FIP2, HNRNPL, ZXDC, FN1, DHRS12, TCTN3, CCHCR1, MAGOHB, KDM4A, DDX19A, MDN1, DCSTAMP, TAPBPL, SNTB2, SEC61A2, IL16, ADRA1A, KAZALD1, KRIT1, NPRL3, MACF1, CDC42, PACC1, KERA

Down-regulated or lower (8):
GNG5, GRM1, BTD, COCH, CILP, FERMT2, FLJ42627, CEP57
